Gene set: Large-Scale Hdacs Option Shh GSE129512 2
Species: Mus musculus
Database: Enrichr library RNAseq Automatic GEO Signatures Mouse
Study: GSE129512
Set type: genes differentially expressed between conditions of a GEO RNA-seq study

Up-regulated or higher (250):
2310022B05Rik, 2810408A11Rik, Abca3, Abca8a, Abcd1, Adam23, Add3, Adgrb3, Adra2c, Agap1, Akap3, Ank2, Ankrd66, Apba2, Apln, Apobec1, App, Arfgef3, Arhgap11a, Ark2c, Arvcf, Asrgl1, Atp10b, Atxn7l1, Azin2,
Bcar3, Bicral, Cacna2d3, Cacng4, Calm3, Camk1g, Cass4, Ccdc91, Cdh23, Cdh4, Cdkn1a, Cdkn1b, Cdyl2, Cep170b, Chac1, Chl1, Prn, Cotl1, Coxfa4l2, Crocc2, Csdc2, Cyp46a1, Cyp4f15, Dact1, Dbndd2,
Dcaf8, Ddit3, Ddit4, Deptor, Dgkz, Dio2, Dlg4, Dll4, Dmp1, Dner, Dock10, Dpf3, Drgx, Dscaml1, Dtx1, Efhd1, Egln3, Elapor2, Elfn1, Elfn2, Eml2, Entpd2, Hlf, Epb41l2, Epb41l4a,
Epha8, Eps8, Exph5, Fbxl12, Fgf1, Fgf11, Fgfr1, Fmo2, Fndc3b, Gab2, Gad1, Galnt16, Galnt18, Gbp10, Gbp4, Gbp6, Gbp9, Gfap, Gm12070, Gm16439, Gm20431, Gm21811, Gm2223, Gm43302, Gm5537,
Gm6829, Gnao1, Gng8, Gpr179, Gprc5c, Gpsm3, Grhl1, Grin2b, Gys1, Helz2, Hhip, Hk2, Hrk, Hs1bp3, Hsd17b8, Hunk, Hydin, Ier3, Ifitm10, Ikzf1, Ikzf4, Ildr2, Jdp2, Jph1, Kbtbd11,
Kcng2, Kcnip1, Kcnj12, Kdm4b, Kifc5b, Klf9, Lbh, Lcorl, Ldb1, Lhx4, Lin7a, Man2a2, Mapk4, Mark1, Mas1, Mcc, Mdga2, Megf10, Megf6, Micall1, Mid2, Mindy2, Mtss2, Mtus1, Mx2,
Mxi1, Mxra7, Myh14, Nav1, Ncam1, Nfix, Nod1, Nptxr, Nrxn2, Ntn4, Nudt18, Nxph4, Pacsin1, Pam, Pawr, Pcdhac2, Pde9a, Pdgfra, Pecam1, Pfkfb3, Pgpep1l, Plcb3, Plscr4, Plxnd1, Pnma8c,
Popdc2, Ppp1r13b, Prex2, Prkcb, Prox1, Ptch1, Pgf, Ptprf, Ptprj, Ptprm, Ptprt, Qpct, Rab17, Ralgps1, Rasa3, Rd3, Rflna, Rgs20, Rora, RP23-325D10.3, Rpl10a-ps1, Rps12, Rps2-ps10, Rtn4r, Runx2,
Sema3g, Sema4c, Sema4d, Sema6d, Septin4, Sez6l, Sfxn3, Sgsm1, Sh3pxd2b, Sil1, Slc12a4, Slc13a5, Slc1a1, Slc23a4, Slc27a1, Slc7a2, Sned1, Sox18, Sphkap, Spry2, Sptb, Add1, Srgap1, Stc2, Stom,
Stxbp1, Synpo, Syt2, Tbx3, Tgfb3, Th, Tmem47, Tnfaip2, Tnfrsf19, Tns3, Tnxb, Trib3, Trim62, Trp73, Trpm3, Ulbp1, Unc5b, Vegfa, Vldlr, Vsir, Wscd2, Zbtb16, Zbtb7b, Zc3h6, Zfas1

Down-regulated or lower (250):
AC164883.1, Actb-ps1, BC085271, Ccl7, Cd63-ps, Gm10075, Gm10182, Gm10247, Gm10269, Gm10566, Gm10653, Gm11249, Gm11362, Gm11380, Gm11619, Gm11643, Gm11652, Gm11662, Gm11824, Gm11878, Gm11889, Gm12020, Gm12035, Gm12136, Gm12164,
Gm12165, Gm12466, Gm12468, Gm12482, Gm12503, Gm12583, Gm12630, Gm12632, Gm12643, Gm12726, Gm12733, Gm12760, Gm12842, Gm12912, Gm12919, Gm12922, Gm12933, Gm12950, Gm12967, Gm13024, Gm13047, Gm13328, Gm13379, Gm13394, Gm13397,
Gm13413, Gm13437, Gm13456, Gm13668, Gm13750, Gm13902, Gm14263, Gm14411, Gm14441, Gm14807, Gm15032, Gm15220, Gm15400, Gm15466, Gm15531, Gm15590, Gm15602, Gm15604, Gm15616, Gm15653, Gm15661, Gm15727, Gm15763, Gm15778, Gm16061,
Gm16073, Gm16148, Gm16210, Gm16494, Gm17136, Gm17190, Gm17228, Gm17669, Gm17837, Gm17909, Gm18859, Gm19027, Gm20379, Gm20900, Gm21399, Gm2546, Gm26913, Gm26970, Gm27046, Gm28437, Gm28659, Gm29228, Gm29241, Gm29257, Gm29667,
Gm32158, Gm37009, Gm3835, Gm43309, Gm4366, Gm44024, Gm44083, Gm44180, Gm44609, Gm45080, Gm45162, Gm4654, Gm4707, Gm4750, Gm4819, Gm4859, Gm4986, Gm5110, Gm5160, Gm5272, Gm5292, Gm5302, Gm5305, Gm5308, Gm5311,
Gm5321, Gm5388, Gm5430, Gm5451, Gm5525, Gm5558, Gm5560, Gm5561, Gm5575, Gm5764, Gm5778, Gm5787, Gm5822, Gm5835, Gm5841, Gm5844, Gm5883, Gm5921, Gm5967, Gm6030, Gm6044, Gm6062, Gm6071, Gm6140, Gm6187,
Gm6266, Gm6291, Gm6298, Gm6335, Gm6341, Gm6368, Gm6421, Gm6443, Gm6520, Gm6548, Gm6564, Gm6576, Gm6579, Gm6651, Gm6669, Gm6881, Gm6913, Gm6967, Gm7117, Gm7222, Gm7287, Gm7363, Gm7384, Gm7456, Gm7507,
Gm7611, Gm7709, Gm7816, Gm7858, Gm8041, Gm8141, Gm8182, Gm8217, Gm8276, Gm8292, Gm8319, Gm8326, Gm8524, Gm8601, Gm8606, Gm8757, Gm8797, Gm8807, Gm8825, Gm8991, Gm9081, Gm9083, Gm9097, Gm9120, Gm9367,
Gm9381, Gm9423, Gm9431, Gm9436, Gm9645, Gm9658, Gm9719, H2ac23, H3f3c, Hmgb1-ps4, Hmgb1-ps8, Hmgb1-rs17, Hspa9-ps1, mt-Atp8, Rbm8a2, RP23-419K14.11, RP24-83E15.4, Rpl10-ps2, Rpl13-ps6, Rpl15-ps5, Rpl15-ps6, Rpl17-ps1, Rpl18a-ps1, Rpl19-ps4, Rpl21-ps10,
Rpl21-ps4, Rpl21-ps5, Rpl23a-ps2, Rpl26-ps4, Rpl29-ps2, Rpl30-ps3, Rpl31-ps10, Rpl31-ps6, Rpl35a-ps7, Rpl9-ps1, Rps12-ps24, Rps15a-ps4, Rps15a-ps8, Rps18-ps5, Rps2-ps2, Rps2-ps5, Rps8-ps3, Rpsa-ps1, Rpsa-ps12, Rpsa-ps2, Rpsa-ps3, Tpt1-ps6, Txn-ps1, Urb1, Ybx1-ps2
